Gene list: Rd2 Commitment B-Cells Centers GSE58365 1
Species: Homo sapiens
Database: Enrichr library RNAseq Automatic GEO Signatures Human
Study: GSE58365
Set type: genes differentially expressed between conditions of a GEO RNA-seq study

Up-regulated or higher (250):
PSD3, RAG2, RHOBTB2, ZCCHC7, ZMYND8, IGLC3, UBE2D2, OR13A1, IQGAP2, CERKL, STS, CNR1, RIPOR2, UHRF2, QRSL1, SEPHS1, MAPKBP1, BUB1, IGLC7, SAMD9L, CENPA, LIG4, RP11-277P12.6, MYBPC2, RNASEH2B,
KLRC2, TMEM65, PLA2G15, AKIRIN2, GCSAM, NREP, IL10RB, MEX3C, MT-ND4, P2RX5, ZCCHC10, DDB2, GDF11, PARP14, ZEB2, FCMR, PTPRE, ARRDC2, APOL6, NOTCH2, CD99, EFNA5, PHF19, S100PBP, AURKB,
DDIT4, RIMS3, RHBDF2, PRKCB, GORASP1, E2F7, SLC35E3, DENND5A, MZB1, TLE4, CDHR3, ZNF445, FOXM1, IGLC2, JADE3, ZNF608, MTSS1, TCL1B, ADA2, KLHL6, NIPSNAP3B, CHML, HDAC9, AP1B1, PARP15,
PTPN7, SPRING1, IGHG1, GLRX, VPS26B, CCDC146, UBAC2, NT5C2, NBPF14, UXS1, ST3GAL5, MRO, HRK, BANK1, TPM4, VLDLR, ARHGEF6, GADD45A, BCOR, NBPF10, ETV6, NAV3, SMAD3, RAD54L, RAG1,
HIF1A, WWC3, HPS4, LPIN1, DOK3, S1PR1, OTUD1, CCDC191, IRF2BP2, MTRFR, LAPTM5, TCL1A, MAML2, SERPINF1, CDC42BPB, MT-CO1, F13A1, ZKSCAN5, ERC1, STK38, CRAMP1, PPP1R18, ATAD1, N4BP3, YBX3,
E2F2, AOX1, DDAH2, TOP2B, RAD51AP1, PLG, IGHGP, HYLS1, OGFRL1, IQSEC1, C3orf52, PHACTR1, FAM43A, NRG3, ZBTB18, GPX1, MAN1A1, MDK, CEMIP2, TAPT1, DOCK10, EPB41L2, LRRC14B, ACSS1, PELI2,
MEF2A, PHYHD1, ARHGEF7, CLK1, ZHX2, PLXND1, TAS1R1, QPRT, MDM2, SNTB1, KANK2, RNF41, CYBB, MT-ND1, KLRC3, EBF1, CD72, IL7R, DEPP1, PKIG, SSBP2, GPR18, EHBP1L1, MYB, SAV1,
RASGRP2, IRAG2, TXLNB, CSRP2, GLCCI1, SRGAP2, ZNF106, SPTBN1, KREMEN1, SASH3, PLCH1, STARD5, PBXIP1, GLUL, CREBBP, ARPP21, CD96, UTRN, IRF1, UBASH3B, ITGA4, FGD4, PHYH, TPM2, CPNE2,
IFRD1, PIK3CD, LAT2, SYNE3, CDKN1B, C18orf54, PGBD1, H1-0, STOX2, NTAN1, RUBCNL, MEF2D, MCTP2, AUTS2, FAM111A, CCDC82, TLE1, CABLES1, SNN, LITAF, HJURP, KCNJ16, SH3BP5L, HMGB2, CARD8,
AFF1, CTB-133G6.1, SFMBT2, THEMIS2, TNFRSF13B, TNFRSF21, IL16, CXCR4, GPSM3, TYMS, RCSD1, H3-3B, UBB, BCL2L1, PDE4B, FAM3C, IGHG3, ELAPOR1, XBP1, IRF4, PLEKHO1, CD9, GMFG, FMNL1, SMAD1

Down-regulated or lower (250):
ABR, ACACA, ACLY, ACO2, AFMID, AGPAT3, AHCY, AK3, ALDOA, ANK3, AP1S1, AP1S3, ARL15, ARL2, ATP1A3, ATP2B1, ATR, C1QBP, CA8, CAB39L, CALR, CAMKK2, CBX6, CD37, CD38,
CD48, CHCHD10, CHD3, CHI3L2, COL5A1, COTL1, COX7C, CPNE5, CSRP1, CTPS2, CTSH, CUEDC1, CXCR5, CYB561A3, CYB5A, DAP3, DEF8, DESI1, DHCR24, DHCR7, DLG2, DPP3, EBNA1BP2, ECE1, EEF1A1,
EEF1B2, EEF1G, EEF1GP1, EEF2, EIF3L, EIF4B, ELL3, EMB, ENO2, EPCAM, ERBB3, ERMP1, FAM162A, FAM81A, FARSB, FASN, FCRL2, FCRL3, FKBP4, FLNB, FTL, FUBP1, GCN1, GM2A, GNL3,
GNL3L, GPI, GRHPR, GSTP1, HSBP1, HSP90AA1, HSP90AB1, HSPA5, HSPBP1, HYOU1, IGHD, IKZF3, IL4R, IMPDH2, IPO4, IRF8, JCHAIN, JUP, KANK1, KCNAB2, KIAA0930, KLHL5, LARP1, LCP1, LIMS1,
LINC03040, LIPG, LOXL2, LRRC75A, LSS, LTA4H, MACC1, MANF, MAPKAPK3, MCM4, MCM5, MCM6, MEF2B, MFSD1, MGAT3, MGLL, MLLT3, MPEG1, MRPL24, MS4A1, MYBBP1A, MYO1E, MYO1G, MYO6, NAPSB,
NAT10, NCALD, NCDN, NINJ2, NIPSNAP1, NLN, NLRP7, NOL6, NSG1, NUP210, PABPC1, PABPC4, PACS1, PALD1, PARVB, PDIA3, PDIA4, PDZRN3, PES1, PEX5, PHB2, PLBD2, PODXL2, POLR3G, PPA1,
PPIB, PPIF, PRDX2, PTAFR, PTPN22, PUS7, PYCR3, RAB11FIP4, RAB25, RACK1, REL, RGCC, RIN2, RINL, RIOX2, RP11-330H6.5, RP11-371A22.1, RPL10A, RPL12, RPL13, RPL13A, RPL17, RPL18, RPL18A, RPL19,
RPL21, RPL23, RPL26, RPL27A, RPL29, RPL3, RPL34, RPL37, RPL37A, RPL4, RPL5, RPL6, RPL7, RPL7A, RPLP0, RPS10, RPS11, RPS13, RPS14, RPS18, RPS2, RPS24, RPS3, RPS4X, RPS5,
RPS6, RPS8, RPS9, RRM2B, SACK1H, SAT1, SCD, SCRN1, SDF2L1, SEL1L3, SEPTIN9, SERPINB9, SERPINI1, SIGMAR1, SLAMF6, SLC25A6, SLC29A1, SLC35B4, SLC35F2, SLC39A14, SLC7A5, SND1, SNX29P2, SORBS2, SPTBN2,
SQOR, SQSTM1, SREBF1, SRM, STAP1, SYNGR2, TAGLN2, THEM4, TKFC, TLR10, TMEM109, TMEM156, TNS3, TPT1, TRAP1, TRMT10C, TTLL12, TUBA1C, TUBB3, TXN, UBAP2L, UCHL1, VARS1, WNK2, WWC1
